# LJP005 A375 24H-crizotinib-10

Organism: Homo sapiens
Source: Enrichr library LINCS L1000 Chem Pert
Set type: genes differentially expressed after treatment with a drug or compound
Resource: https://clue.io/

Up-regulated or higher (104):
- IL1RN (interleukin 1 receptor antagonist)
- CEMIP (cell migration inducing hyaluronidase 1)
- PELI1 (pellino E3 ubiquitin protein ligase 1)
- TIPARP (TCDD inducible poly(ADP-ribose) polymerase)
- ZMAT3 (zinc finger matrin-type 3)
- HMGCS1 (3-hydroxy-3-methylglutaryl-CoA synthase 1)
- ERBB3 (erb-b2 receptor tyrosine kinase 3)
- TSPAN4 (tetraspanin 4)
- SCD (stearoyl-CoA desaturase)
- ACAT2 (acetyl-CoA acetyltransferase 2)
- FDPS (farnesyl diphosphate synthase)
- CXCR4 (C-X-C motif chemokine receptor 4)
- ISG15 (ISG15 ubiquitin like modifier)
- RHOV (ras homolog family member V)
- MNAT1 (MNAT1 component of CDK activating kinase)
- SYBU (syntabulin)
- ACKR3 (atypical chemokine receptor 3)
- CD55 (CD55 molecule (Cromer blood group))
- GPC1 (glypican 1)
- RPS6KA2 (ribosomal protein S6 kinase A2)
- C2CD2 (C2 calcium dependent domain containing 2)
- ATF3 (activating transcription factor 3)
- NUPR1 (nuclear protein 1, transcriptional regulator)
- SSPN (sarcospan)
- DHCR7 (7-dehydrocholesterol reductase)
- SULF1 (sulfatase 1)
- FADS1 (fatty acid desaturase 1)
- CCN3 (cellular communication network factor 3)
- SLC1A4 (solute carrier family 1 member 4)
- IL1B (interleukin 1 beta)
- NEAT1 (nuclear paraspeckle assembly transcript 1)
- ZNF91 (zinc finger protein 91)
- ALDH3A2 (aldehyde dehydrogenase 3 family member A2)
- CFB (complement factor B)
- SLC2A6 (solute carrier family 2 member 6)
- IFI6 (interferon alpha inducible protein 6)
- CYP1A1 (cytochrome P450 family 1 subfamily A member 1)
- MXI1 (MAX interactor 1, dimerization protein)
- SLC67A1 (solute carrier family 67 member 1)
- MSMO1 (methylsterol monooxygenase 1)
- COL8A2 (collagen type VIII alpha 2 chain)
- MX1 (MX dynamin like GTPase 1)
- MCAM (melanoma cell adhesion molecule)
- COMP (cartilage oligomeric matrix protein)
- IFI27 (interferon alpha inducible protein 27)
- H2BC21 (H2B clustered histone 21)
- PRUNE2 (prune homolog 2 with BCH domain)
- ORAI3 (ORAI calcium release-activated calcium modulator 3)
- TPP1 (tripeptidyl peptidase 1)
- H2BC5 (H2B clustered histone 5)
- LDLR (low density lipoprotein receptor)
- CDKN1A (cyclin dependent kinase inhibitor 1A)
- INSIG1 (insulin induced gene 1)
- HSD17B7 (hydroxysteroid 17-beta dehydrogenase 7)
- TRIM22 (tripartite motif containing 22)
- COL11A1 (collagen type XI alpha 1 chain)
- SIK1 (salt inducible kinase 1)
- FGFBP1 (fibroblast growth factor binding protein 1)
- DHCR24 (24-dehydrocholesterol reductase)
- FDFT1 (farnesyl-diphosphate farnesyltransferase 1)
- FRY (FRY microtubule binding protein)
- LSS (lanosterol synthase)
- CEBPD (CCAAT enhancer binding protein delta)
- NPIPB3 (nuclear pore complex interacting protein family member B3)
- IDI1 (isopentenyl-diphosphate delta isomerase 1)
- HBP1 (HMG-box transcription factor 1)
- MYO6 (myosin VI)
- LOC100272216
- KLHL21 (kelch like family member 21)
- GBP2 (guanylate binding protein 2)
- IFITM1 (interferon induced transmembrane protein 1)
- FST (follistatin)
- ATM (ATM serine/threonine kinase)
- MMP3 (matrix metallopeptidase 3)
- NR4A2 (nuclear receptor subfamily 4 group A member 2)
- HMOX1 (heme oxygenase 1)
- BEX4 (brain expressed X-linked 4)
- CYP51A1 (cytochrome P450 family 51 subfamily A member 1)
- H2AC6 (H2A clustered histone 6)
- TRIM2 (tripartite motif containing 2)
- TIMP3 (TIMP metallopeptidase inhibitor 3)
- SQLE (squalene epoxidase)
- DUSP5 (dual specificity phosphatase 5)
- MTSS1 (MTSS I-BAR domain containing 1)
- ADIRF (adipogenesis regulatory factor)
- DDX17 (DEAD-box helicase 17)
- OPTN (optineurin)
- BTG1 (BTG anti-proliferation factor 1)
- SC5D (sterol-C5-desaturase)
- IGFBP5 (insulin like growth factor binding protein 5)
- PHLDA1 (pleckstrin homology like domain family A member 1)
- SQSTM1 (sequestosome 1)
- BTG2 (BTG anti-proliferation factor 2)
- PEG3 (paternally expressed 3)
- DKK3 (dickkopf Wnt signaling pathway inhibitor 3)
- GAS6 (growth arrest specific 6)
- GLUL (glutamate-ammonia ligase)
- ASS1 (argininosuccinate synthase 1)
- COL9A2 (collagen type IX alpha 2 chain)
- SESN1 (sestrin 1)
- HMGCR (3-hydroxy-3-methylglutaryl-CoA reductase)
- ANGPTL2 (angiopoietin like 2)
- USP6NL (USP6 N-terminal like)
- KRT23 (keratin 23)

Down-regulated or lower (97):
DNAJC9, H2AX, ALDH1A1, EZH2, NCAPG2, ATP8A1, UBE2C, HPRT1, JPT1, SFTPB, PCLAF, NME4, ANXA3, TACC3, STMN1, SHCBP1, TPX2, TUBB6, CCNA2, CEP55, SLC37A4, GINS1, ALDH1A2, PLK1, TACSTD2,
HOPX, SNRPB, RGS4, COL6A3, CDC20, NUSAP1, LIG1, TSPAN8, TYMS, CENPN, TK1, MYBL2, SNRNP25, RFC4, CSE1L, GINS2, TOP2A, TMEM176B, TGM2, LMNB2, CENPU, FSTL1, CDC6, IMPA2, SFTPA2,
RPS11, RRM2, MLLT11, NRGN, DTL, CCNF, CKS1B, RGS2, CMTM6, CDKN3, VRK1, POLE2, HBB, SPARC, MELK, ASF1B, MYO10, CCL19, MCM5, SFRP1, EPB41L2, MAD2L1, FHL1, CDK1, RFC2,
FOXM1, MKI67, MCM10, MCM4, ZWINT, NEK2, AKAP7, BIRC5, GRB14, SPARCL1, SUV39H1, LTF, CDC25A, KCTD12, RFC5, SRGN, RPIA, EGFR, FABP5, FEN1, CMC2, MAP7
